Organism: Homo sapiens
Source: Enrichr library LINCS L1000 Chem Pert
Set type: genes differentially expressed after treatment with a drug or compound
Resource: https://clue.io/

Up-regulated or higher (70):
- ZKSCAN5 (zinc finger with KRAB and SCAN domains 5)
- CCND2 (cyclin D2)
- GMFB (glia maturation factor beta)
- AMDHD2 (amidohydrolase domain containing 2)
- PPP2R5B (protein phosphatase 2 regulatory subunit B'beta)
- NALF2 (NALCN channel auxiliary factor 2)
- AKR1A1 (aldo-keto reductase family 1 member A1)
- ATP5MJ (ATP synthase membrane subunit j)
- TAF1A (TATA-box binding protein associated factor, RNA polymerase I subunit A)
- GFAP (glial fibrillary acidic protein)
- ATP2B1 (ATPase plasma membrane Ca2+ transporting 1)
- TCF12 (transcription factor 12)
- ARHGAP28 (Rho GTPase activating protein 28)
- XK (X-linked Kx blood group antigen, Kell and VPS13A binding protein)
- REEP4 (receptor accessory protein 4)
- ATRX (ATRX chromatin remodeler)
- LAP3 (leucine aminopeptidase 3)
- DKK3 (dickkopf Wnt signaling pathway inhibitor 3)
- HOMER2 (homer scaffold protein 2)
- ARID5B (AT-rich interaction domain 5B)
- NABP1 (nucleic acid binding protein 1)
- USP14 (ubiquitin specific peptidase 14)
- ANGPTL2 (angiopoietin like 2)
- FAM234B (family with sequence similarity 234 member B)
- NPAS2 (neuronal PAS domain protein 2)
- SMC3 (structural maintenance of chromosomes 3)
- CLN3 (CLN3 lysosomal/endosomal transmembrane protein, battenin)
- KCNK1 (potassium two pore domain channel subfamily K member 1)
- COL10A1 (collagen type X alpha 1 chain)
- BCL6 (BCL6 transcription repressor)
- CCL18 (C-C motif chemokine ligand 18)
- IGSF9B (immunoglobulin superfamily member 9B)
- UTP14A (UTP14A small subunit processome component)
- IQGAP1 (IQ motif containing GTPase activating protein 1)
- NRP1 (neuropilin 1)
- APOC4 (apolipoprotein C4)
- NOTCH1 (notch receptor 1)
- KIF14 (kinesin family member 14)
- CTRL (chymotrypsin like)
- APOO (apolipoprotein O)
- JPT2 (Jupiter microtubule associated homolog 2)
- AFF1 (ALF transcription elongation factor 1)
- CCR1 (C-C motif chemokine receptor 1)
- CLCN7 (Cl-/H+ antiporter 7)
- ASAP2 (ArfGAP with SH3 domain, ankyrin repeat and PH domain 2)
- ADARB1 (adenosine deaminase RNA specific B1)
- CCDC59 (coiled-coil domain containing 59)
- C11orf71 (chromosome 11 open reading frame 71)
- CAPN10 (calpain 10)
- HNF4G (hepatocyte nuclear factor 4 gamma)
- PPAN (peter pan homolog)
- ADAMTS7 (ADAM metallopeptidase with thrombospondin type 1 motif 7)
- CHD8 (chromodomain helicase DNA binding protein 8)
- PTPRF (protein tyrosine phosphatase receptor type F)
- NUDT21 (nudix hydrolase 21)
- PRCP (prolylcarboxypeptidase)
- LDB1 (LIM domain binding 1)
- DDX10 (DEAD-box helicase 10)
- ARL4D (ARF like GTPase 4D)
- CARMIL1 (capping protein regulator and myosin 1 linker 1)
- SPAG7 (sperm associated antigen 7)
- BLTP1 (bridge-like lipid transfer protein family member 1)
- ARHGAP22 (Rho GTPase activating protein 22)
- AKIRIN2-AS1
- ABCF2 (ATP binding cassette subfamily F member 2)
- AGL (amylo-alpha-1,6-glucosidase and 4-alpha-glucanotransferase)
- RAD50 (RAD50 double strand break repair protein)
- ALDH1A3 (aldehyde dehydrogenase 1 family member A3)
- TBC1D1 (TBC1 domain family member 1)
- CUL4B (cullin 4B)

Down-regulated or lower (41):
- SLC19A4P (solute carrier family 19 member 4, pseudogene)
- NRAS (NRAS proto-oncogene, GTPase)
- HOXA10 (homeobox A10)
- HS3ST3A1 (heparan sulfate-glucosamine 3-sulfotransferase 3A1)
- MPC2 (mitochondrial pyruvate carrier 2)
- DICER1 (dicer 1, ribonuclease III)
- JADE2 (jade family PHD finger 2)
- CDC42EP1 (CDC42 effector protein 1)
- IPO13 (importin 13)
- H3C11 (H3 clustered histone 11)
- GABRP (gamma-aminobutyric acid type A receptor subunit pi)
- FAM174B (family with sequence similarity 174 member B)
- TRIB3 (tribbles pseudokinase 3)
- RFC2 (replication factor C subunit 2)
- ACAA1 (acetyl-CoA acyltransferase 1)
- FHL1 (four and a half LIM domains 1)
- ATF7IP (activating transcription factor 7 interacting protein)
- SSTR3 (somatostatin receptor 3)
- BMP7 (bone morphogenetic protein 7)
- NT5DC2 (5'-nucleotidase domain containing 2)
- ABHD6 (abhydrolase domain containing 6, acylglycerol lipase)
- ACOT7 (acyl-CoA thioesterase 7)
- ASB4 (ankyrin repeat and SOCS box containing 4)
- C3 (complement C3)
- SYNE2 (spectrin repeat containing nuclear envelope protein 2)
- KXD1 (KxDL motif containing 1)
- GRN (granulin precursor)
- CTSD (cathepsin D)
- ARHGAP26 (Rho GTPase activating protein 26)
- CDK1 (cyclin dependent kinase 1)
- GNRHR (gonadotropin releasing hormone receptor)
- MNAT1 (MNAT1 component of CDK activating kinase)
- PAK6 (p21 (RAC1) activated kinase 6)
- WASHC4 (WASH complex subunit 4)
- TP53BP1 (tumor protein p53 binding protein 1)
- CEP85 (centrosomal protein 85)
- ASMTL (acetylserotonin O-methyltransferase like)
- ZNF586 (zinc finger protein 586)
- LPGAT1 (lysophosphatidylglycerol acyltransferase 1)
- GABBR2 (gamma-aminobutyric acid type B receptor subunit 2)
- AP3S2 (adaptor related protein complex 3 subunit sigma 2)

Gene list: CPC020 MCF7 6H-digoxin-10.0
